Gene set: NALOXONAZINE-2HCL
Species: Homo sapiens
Database: Harmonizome dataset LINCS L1000 CMAP Chemical Perturbation Consensus Signatures
Set type: small molecule perturbation
Association: gene-small molecule associations by differential expression of gene following small molecule perturbation
Measurement: gene expression by L1000 assay

Increased expression (284):
HSD17B11, INPP4B, TMEM53, GSTZ1, PLEKHM1, CLTA, CD40, DCUN1D4, LIMS3, ZDHHC14, QPRT, NR2C2, CD320, E2F2, NAA35, PDE6A, MMS19, EPS8, TLR4, NSDHL, TTC23, SPRY1, UNC13B, APOBEC3B, CASP5,
THG1L, CRK, ZNF710, OLAH, STK10, DNAJB6, USP32, PLIN2, PCNA, ESR1, WIPI1, ANKRD27, ZDHHC3, DHDDS, ZBTB16, CCN6, PPARG, CTDSPL, TCTN3, PCYT1A, EOLA2-DT, EBI3, MGLL, SSR4, ATP6V0A4,
UXS1, RBPMS, IMMT, NINJ2, SNTB2, SLC17A9, DEPDC1B, TMEM120B, CSF2, PSMB4, STX17, ANO2, DRD5, ADAMTS3, CTNNBIP1, ACSL5, EGF, SLC52A1, PTPN3, KIF16B, NR1H3, ETV4, DCAF10, UAP1L1, MUC16,
NSFL1C, FAM50A, SLC50A1, SOHLH2, DNAH17, FANCA, CEP57, KIF25, HMG20A, PIK3R5, MSH2, ELMO2, WASHC4, PLCXD1, TGFBRAP1, CYP1A1, SLC16A8, ADI1, TP53BP2, SOWAHC, ECPAS, STAT5A, RCL1, CADPS2, ADORA3,
CLCA1, TRPM4, CBFA2T3, BRINP1, CMKLR1, IRAK3, GTF3C5, PGAP6, LIAS, PLGRKT, MAGEA4, MFGE8, HINT1, UGT2B17, TAAR5, MNT, NVL, DHRS7, C1orf50, NEDD4L, ARID3A, ARFIP1, XIAP, DAAM2, DMXL2,
GPALPP1, CBLN1, CRYBB2, CDH22, OR10H1, RBM47, POLR1D, BPNT1, PTEN, NFE2L3, CCRL2, BACE2, NCBP1, VSIG4, PSMB5, POLL, PRLR, HMG20B, AFF2, TXNDC9, SIRT6, IDH3B, INPP5A, SSTR2, HEATR3,
KIF20A, CDC34, TTC9, QPCT, AJAP1, PYGB, ATOSB, CDH8, HUNK, EFCAB6, TRIM24, MBD5, GFI1B, FARP1, MERTK, TBXAS1, CRYL1, WARS2, RPS14P3, AICDA, CD14, SLFN12, SLC35E1, SEMA4C, FHOD1,
RPGRIP1, SDHAF1, SLC4A1, CXCL11, GABRG3, NTRK3, RBMX2, BCL2L11, TBC1D16, SLC12A7, GNE, CA4, ESRRA, ST8SIA5, DENND2A, HDC, TBXA2R, MEAK7, DHRS1, CSNK1G1, PSMB1, CPOX, ISYNA1, RPS6KA2, ZNF423,
ANP32B, CDT1, NUDT13, GCG, RASA4, FTL, CDS2, PLAA, BCAS3, SMPDL3B, TST, FNBP1, IARS2, CEACAM3, MYH10, FLVCR2, FECH, EN2, PIGR, DDX52, INAVA, STIMATE, RREB1, FUT3, POLR1E,
KLF1, TCN1, EIF3K, HOXB5, RBM28, TCN2, ITSN1, FOXI1, MAP3K9, GCN1, NOS2, NID1, HOXD1, CA7, MTOR, SMURF1, ALKBH1, DNAJC12, FEZ2, HDAC3, HBD, FAM222B, FUT6, MSH3, SLC10A3,
NDST2, LSAMP, ENOX2, ARHGAP26, DUSP2, ANXA4, P2RX4, RAB40A, RXFP3, NXN, ST18, PDCD2, NEU2, ROCK2, SCGB1D2, COL9A2, RABEP1, MTNAP1, PLIN1, ARHGAP4, NDUFAF5, GUCA2B, RPL10L, TNFRSF17, KIF2A,
SOX12, DENND2B, METTL13, PHTF1, PIEZO1, ANKHD1, NHEJ1, PTCD3, PCDHB13

Decreased expression (240):
NR3C1, CYCS, DYNLT3, ALCAM, NUDT9, DIPK1A, SPP1, EFEMP1, NUSAP1, KCNK2, C1RL, ID4, FSD1, LZTS1, LZTFL1, RAB6B, COPS6, CAMTA1, ZNF134, VPREB3, CDC5L, EML1, C1orf105, FAM163A, ANTXR1,
PLOD2, CLDN18, TSR2, GPR18, TCL1A, HYDIN, LIPG, NDUFC1, NDRG1, CHRNA3, IL21, ARAP2, PPARGC1A, CD1E, COXFA4L2, TTC17, NKX3-2, FGFR4, DNAJC2, ZAP70, FAIM2, USP7, DNAL4, CADM1, GVINP1,
RAG2, CD1A, TGFBR2, GNB1, SMCO4, CPQ, CDC20, SLC16A2, NUCKS1, FXYD6, MLXIPL, CORIN, OPN3, HMGCS1, FABP7, S100A6, MAB21L2, GATA6, LDB2, PPP3CC, HERC6, BSN, LDLRAD4, CDK14, NDFIP1,
PRKCH, ARHGEF6, TSC22D2, NPY, ACAA1, KLF2, CAPRIN2, RAPGEF4, BUB3, VAMP4, ZMAT4, HAS2, IL3RA, SIX3, BDKRB1, SDCBP, CD28, RNF122, GCNT1, HLA-DMA, TSPOAP1, RXRB, NFE2L2, RCAN1, CDH2,
BACH2, BCL11A, CNTNAP2, ZNHIT6, CD1B, CPN1, PBX3, KRIT1, EPHA3, KMO, ZDHHC6, TMEM74B, FUZ, UBE2V2, ENO2, TTC22, FCF1, OPHN1, ZNF264, PRPH, SGCD, HRK, POU4F1, RIOK2, C2orf72,
MYD88, MYNN, S100A7, GALNT3, GKN1, NDUFA5, GREM1, LYRM9, LBH, TPMT, YPEL1, PNMA2, RARB, SYNE1, SLITRK5, RGS4, TP53I11, SAV1, PIGB, PBRM1, GPX7, MPPE1, EIF5, PTMA, CCNA2,
ASAP1, CD1C, TSHR, SERHL2, SLC46A3, ADRA1D, HS3ST3A1, AKR1D1, BMP7, BEX1, AUTS2, ABCG5, ARF6, DKK1, BCL6, VEGFC, GPR176, NECTIN3, NUDT11, KYNU, CTSB, NRXN2, SCAF4, HPF1, OFD1,
MEA1, TOR1AIP1, TRPV6, DBH, RING1, EPHX2, DHFR, PRPS1, SIT1, COL8A2, FNTA, HIVEP2, LRRC2, LAMA4, TFCP2, ASIC4, ELAVL3, BRCA1, CD247, FZD8, NEB, VEGFA, ASTN1, ASXL2, ADIPOR2,
TMEM248, KRT81, MME, MMUT, CHI3L2, TRPS1, PLEKHA2, NCOA1, SPACA9, FZD3, CHIC2, EBLN2, C6orf47, GATA4, AKAP6, GATM, RBMS3, TIMM22, ABCB4, HLA-A, RRN3, GOLGA7, DIAPH2, UBE2S, PRPF19,
SCN3B, NGLY1, MTCH1, SLC6A12, SHOC2, NEFM, IGFBP5, SYT11, ELP5, BEX3, EWSR1, MTARC2, UBE2E1, GLIPR1, TGS1
